# Methyl-Carbamate

Organism: Homo sapiens
Source: Enrichr library LINCS L1000 Chem Pert Consensus Sigs
Set type: genes differentially expressed after treatment with a drug or compound
Resource: https://maayanlab.cloud/sigcom-lincs/#/Download

Up-regulated or higher (249):
AAMDC, ABCC5, ACAT1, ACE2, ACSL4, ACVR2A, ADA2, ADAMTS1, ADCY2, ADD3, ADGRG6, AFF1, AGRN, AKR1B10, AKT3, APMAP, AQP3, ASS1, ATP6V0E2, AUTS2, B4GALT5, BASP1, BBOX1, BEX1, BICC1,
BID, BMP2, BNC2, BPHL, CA12, CALD1, CAPN2, CASP1, CBX1, CBX5, CCL20, CDH2, CDIPT, CDR2, CEMIP, CEP55, CEP57, CFD, CHMP4A, CHN1, CHSY1, CITED2, CLC, CLCA2, CLU,
CNIH4, CRH, CSTB, CX3CR1, CXADR, CXCL1, CXCL12, CXCL14, CXCL2, CXCL8, CYB561, CYB5A, CYP1B1, DAPK1, DCTPP1, DEPDC1, DIAPH2, DKK4, DLD, DOK5, DPYSL2, DUSP5, DVL3, ECT2, EHHADH,
EIF1AY, EMP2, EMP3, EPHA2, EVI2A, FADD, FCGBP, FGB, FGF13, FGL1, FLT3, FYB1, GABRE, GAL, GALNT11, GAREM1, GEM, GOLGA8H, GPATCH8, GPNMB, GPR183, GTSE1, GUCY1A1, HBB, HERC6,
HGSNAT, HLA-DQA1, HMGB2, HMGCS1, HMGN4, HNRNPDL, HOXC6, HP, HSD17B11, IFI44, IGFBP4, IGFBP6, IL32, IL7R, IMPA2, IPCEF1, ITGA4, ITGB1BP1, KBTBD11, KCNJ15, KIF11, KLF6, KLF7, KRT1, KRT13,
KRT81, KYNU, LCK, LILRA2, MAB21L2, MAD2L1, MARCKS, MAZ, MCF2L, MCM10, MCUB, MID1, MID1IP1, MLLT11, MMP13, MMP3, MRE11, MX2, NAA15, NAE1, NDC80, NDE1, NEFM, NELL2, NNMT,
NR1I2, NREP, NTS, ODC1, OGDHL, OLFML2A, OLFML3, P4HTM, PADI2, PAK1, PCK1, PDGFD, PDZK1IP1, PENK, PEX11A, PFKFB3, PGAM1, PI3, PLAC8, PLAUR, PLIN2, PLK1, PLSCR3, POLG2, POLR2I,
PRKCI, PRKCQ, PTN, PUS7, RAB32, RARRES1, RBL2, RCBTB2, RETREG1, RHOB, RNASE2, RUFY2, S100A7, S100A8, S100A9, SAMSN1, SASH1, SATB1, SDC2, SELE, SELENBP1, SELENOP, SEMA4C, SEMA5A, SERPINB3,
SERPINB4, SF3A2, SGK1, SHB, SHCBP1, SKP2, SLC17A3, SLC1A1, SLC38A1, SLCO4C1, SPATA2L, SPC25, SPINK5, SPON2, SPRR2B, SRD5A1, STC1, STK26, SULF1, SUN1, SYNM, TARP, TDO2, TFF1, TFPI2,
TIAM1, TLR4, TMEM176A, TNFAIP3, TNFAIP8, TNFRSF10B, TNFRSF11B, TNFRSF21, TPBG, TRIP13, TSPO, TUBB2A, TWIST1, TXNDC9, UBFD1, UCHL1, UGT2B15, UPP1, VCAM1, WDTC1, YES1, YWHAE, ZBTB18, ZYX

Down-regulated or lower (241):
TSPAN8, CCNB2, UXT, CHST15, INPP4B, SCNN1A, SH3BP4, CA2, P2RX5, QPCT, GNAS, SFTPD, ERAP2, VOPP1, FAM120A, CDA, EIF5A, MAP1LC3B, ADH1B, STK10, MEIS2, PODXL, DMD, FTH1, ARHGEF12,
GYG1, MMP9, ACTB, LIMS1, VEGFC, TCIM, TPD52, WLS, TBXA2R, IRS2, ZMYND8, FGFR3, PHLDA3, SFTPC, SORL1, PRKD3, CPB1, FILIP1L, NACC2, GANAB, BTBD3, MTUS1, CXCL9, NXN, TAL1,
SLC25A6, TAGLN, NAP1L3, HTR2B, MNAT1, CTSV, HDGFL3, EIF2S3, DDIT3, MAN2A1, LAMB3, GRIA2, ACSF2, ITGB4, DAZAP2, ABAT, ANOS1, APBB2, KRT5, PNKP, SCGB2A1, RAMP1, NPY1R, RAD23B, HSD11B1,
DNAJC15, MN1, MAGEB2, OSBPL2, ZNF589, SECTM1, SRPX, CDC20, ABHD4, ATP9A, KRT19, CD40, BACE2, WASHC4, TACSTD2, SFTPB, CYP1A1, GOLT1B, TSPAN13, CTNS, CD59, PRKCH, AADAC, BAALC, ATP6V1D,
GPR87, SLC38A2, CD82, CCND2, AUH, CXCR5, PAX6, FKBP1B, SERPINE2, TJP2, KIF5C, CAPRIN1, RPS6KA2, MAP4K5, CRISP3, GBE1, GRK2, SLC16A6, CD200, IKZF1, AMIGO2, ADAM19, MECOM, STK39, NOTCH1,
ENC1, DKK3, FBXO21, MUC1, SULT1E1, ASCL1, CAPN1, KAZN, IDO1, OSBPL10, PLLP, ANXA3, FEZ1, TOP1, CANT1, PMPCA, DNM3, ST6GALNAC2, FRY, CELSR1, OAT, TNFSF4, RAC2, ZFYVE26, BANK1,
LAP3, VRK2, SCGB1A1, EPCAM, COL16A1, ACP5, LGR5, ABCG1, HNRNPL, STX18, NEFH, STXBP6, TNFRSF14, MLPH, ST6GALNAC4, DUSP1, SOBP, SNRPB, SSR3, RHOBTB3, RHOH, ABCA8, PSD4, STC2, PCNA,
HSPA8, MSX1, TMEM259, MAPK13, PPM1B, HOPX, S100A2, SIDT2, DIPK1A, GADD45G, HIP1R, HDHD3, FXYD3, MSMB, SIX1, PDGFC, LTF, GRWD1, RASA1, FUT8, SLC7A1, TXNIP, PCSK6, KRT15, G0S2,
ADK, DHRS2, PIP5K1B, FAM3C, DNAJA3, CASP2, LYN, LAMA3, CST3, SH3GLB2, DCLK1, SERPINA5, HTRA2, SFTPA2, EDNRA, SNAI2, MYH10, KRT6A, TCN1, SCGB1D2, ZBED2, KRT23, SLC31A2, PRKCZ, UAP1L1,
RFC1, ALOX15B, SSBP2, JADE3, COG2, TSPAN7, AVPI1, TGFB1I1, EFEMP1, HSPG2, FOXN3, PTPRN2, FOXC1, CDKN2A, GPR161, LOX
